Organism: Homo sapiens
Source: Enrichr library LINCS L1000 Chem Pert
Set type: genes differentially expressed after treatment with a drug or compound
Resource: https://clue.io/

Up-regulated or higher (27):
- TXNDC9 (thioredoxin domain containing 9)
- LDLR (low density lipoprotein receptor)
- ANXA5 (annexin A5)
- SEC61B (SEC61 translocon subunit beta)
- IFI27 (interferon alpha inducible protein 27)
- APOL1 (apolipoprotein L1)
- XIST (X inactive specific transcript)
- PROM1 (prominin 1)
- PYCR1 (pyrroline-5-carboxylate reductase 1)
- SERPINB2 (serpin family B member 2)
- LCN2 (lipocalin 2)
- CD55 (CD55 molecule (Cromer blood group))
- NUCB2 (nucleobindin 2)
- VNN1 (vanin 1)
- S100A12 (S100 calcium binding protein A12)
- CDKN1B (cyclin dependent kinase inhibitor 1B)
- MARCKS (myristoylated alanine rich protein kinase C substrate)
- HSPA13 (heat shock protein family A (Hsp70) member 13)
- P4HB (prolyl 4-hydroxylase subunit beta)
- ISG15 (ISG15 ubiquitin like modifier)
- TMSB15A (thymosin beta 15A)
- CYB561 (cytochrome b561)
- DNAJB9 (DnaJ heat shock protein family (Hsp40) member B9)
- ARF4 (ARF GTPase 4)
- DKK1 (dickkopf Wnt signaling pathway inhibitor 1)
- S100A10 (S100 calcium binding protein A10)
- PDZK1IP1 (PDZK1 interacting protein 1)

Down-regulated or lower (39):
CCND2, CDC42, CLU, COL4A6, CX3CR1, DDX3Y, DIPK1A, DKK3, EFNB2, ENPP2, EXT1, FCER1A, FCGBP, FGFR3, FGL2, FOXG1, FST, H2AX, HSD17B2, KDM5D, KTN1, MAP7, MLF1, MTA1, PEA15,
PLAU, PTPRZ1, RGS2, RPS4Y1, SERPINE2, SOX4, TF, TGFBI, TMEM158, TNC, TRIP6, UGCG, VCAM1, ZBTB18

Gene list: LJP008 HCC515 24H-ABT-737-10
